Organism: Homo sapiens
Source: Harmonizome dataset CMAP Signatures of Differentially Expressed Genes for Small Molecules
Set type: small molecule perturbation
Association: gene-small molecule associations by differential expression of gene following small molecule perturbation
Measurement: gene expression by microarray

Increased expression (99):
UTS2 HAP1 APOL6 PQBP1 CASP4 APOBEC1 CDKN1C AKR1C2 FCN2 GLIPR1 ZNF821 ANKFY1 APC2 SMG6 BUB1 ALDH7A1 PRELID3A EPHA5 LRP12 ELP6 DLGAP4 RRBP1 RCAN3 GSTT4 SIRT5
ARHGEF11 H4C2 TRBC1 EPOR EDRF1 LRRC17 RHOT2 ZNF536 DDX28 LUZP1 IGFBP5 S100A1 C22orf46P RPGRIP1L MAGEA6 TECPR2 ESR1 CCDC198 SDHB ACKR5 DAGLA STEAP4 VEGFA TMEM158 CCDC82
EIF2S2 PHF24 MYB DVL3 DDIT3 PKP1 GCNT2 POU5F1B UBA7 SCN10A PCDH1 PPFIBP2 MC3R MED31 SYT5 CEP104 TRIM29 DCN PTGER1 NYNRIN PLA2G2A HECW1 STX3 STAT5B NR3C1
ICOSLG S100A8 CC2D1A NF2 LYRM9 APC COL6A1 CAMKMT EZH1 NT5M H4C8 NOP14-AS1 DTX2P1-UPK3BP1-PMS2P11 ACP3 GPR135 KIR3DS1 GAMT VIM CHRNA6 ADAM12 PTPRO SFI1 TMPRSS15 COL5A1

Decreased expression (97):
ZNF639, PRODH, ELP3, MAP3K6, CHPF, SLC9A1, ATG7, SULT2B1, C1QTNF3, GUCY1B2, SPIDR, TAF5L, SREK1IP1, RAB8B, GBP2, ERO1A, UBE2NL, EAF2, VPS33A, MAGI1, GCNT1, ISG15, CLDN15, CD83, PRRG4,
SMPDL3B, MYLIP, NECAB3, STX1A, RBM42, F8, PRKX, TRAIP, KIAA0513, RAB23, NIPAL2, SARS2, ASPHD1, TBX19, ACTR8, H2AC14, MYBBP1A, LZTR1, CLK1, FMO4, MTHFSD, FBXO31, MYL5, GABRB2, MECR,
ZSCAN31, DOCK1, RUFY2, HOXC10, FGGY, GNB1L, ZNF862, CHST7, SETMAR, DCTN4, SULT1E1, B3GNT4, USP20, NCAPH, FURIN, IRX4, ZNF23, TESC, TAP1, MRM1, F2R, SCIN, MICOS10P1, ERI3, ALPK1,
PLEKHA6, DDX31, TIGD6, DSCAM, CGREF1, RNF31, XYLT2, AARSD1, URGCP, PTDSS2, CIRSR, ZBED1, PTK6, UGGT2, GPX2, ITGA3, FAM86C1P, TMEM183A, ETAA1, ZNF34, FOXRED2, GUSBP3

Gene list: minocycline-5496
